# Valproic Acid-850 mg/kg in Water-Rat-Liver-5d

Organism: Rattus norvegicus
Source: Enrichr library DrugMatrix
Set type: genes differentially expressed in rat or human cells and tissues after a compound
Resource: https://ntp.niehs.nih.gov/drugmatrix/

Up-regulated or higher (296):
Aadac, Acaa1b, Acaa2, Acadl, Acadm, Acadvl, Acat1, Acox1, Acsl4, Adtrp, Agxt2, Aifm1, Akr1c14, Ang, Aox1, Apoa2, Apoc1, Apoo, Arg1, Arpc1a, Atp5f1a, Atp5f1c, Atp5mc1, Atp5pb, Atp5po,
Azgp1, Bcap31, Bckdhb, Bet1, Bkgd, Bola1, Bri3, Bud31, C18h18orf32, C4bpb, C5h1orf50, C9, Ca5a, Calm2, Ccdc12, Ccl22, Ccl6, Cd53, Cd74, Cdh1, Cdo1, Cept1, CES5, Chchd3, Chmp5,
Churc1, Cideb, Clic2, Clta, Commd5, Commd6, Cops9, Cox14, Cox7b, Cpt1a, Csde1, Cstb, Ctbs, Ctla2a, Ctsl, Cyb5a, Cycs, Cyp2c22, Cyp2c6, Cyp3a23-3a1, Dctpp1, Decr1, Dhrs1, Dmac1, Dnaja2,
Dnajb9, Dnajc3, Dnase1l3, Dph3, Dpyd, Dusp11, Dyrk2, Ebpl, Echs1, Eef1b2, Ehhadh, Eif2s1, Eif4a1, Emc3, Enpp2, Esd, F5, Fabp7, Farsb, Fcf1, Fkbp11, Fmc1, Fth1, Fyttd1, Gch1,
Glyatl2, Gnpnat1, Grpel1, Gsr, Gsta3, Gstt3, Gtf2h5, Hacl1, Hadh, Hadhb, Hao2, Hdip1, Hexa, Higd2a, Hmgb1, Hnrnpk, Hprt1, Hsbp1, Hsd17b2, Hsd3b7, Hspa8, Hspe1, Icam1, Itih4, Pnp,
Klkb1, Kmo, Krcc1, Lactb2, Lamp1, Lamp2, Lman1, LOC100910973, LOC120101643, LOC679725, LOC690768, Lsm5, Lyz2, Manf, Mat2b, Mcee, Mgst1, Mif, Mrpl11, Mrpl15, Mrpl17, Mrpl18, Mrpl30, Mrpl41, Mrpl53,
Mrps14, Mrps28, Mrps30, Mrps33, Mrps35, Ndufa10l1, Ndufa5, Ndufb11, Ndufb5, Ndufb8, Ndufs2, Ndufv2, Nfe2l2, Nit2, Nme1, Nme2, Npc2, Npm1, Nrep, Nsa2, Nsun2, Nudt7, Nupr1, Orm1, Ostf1,
Park7, Pbld1, Pccb, Pdcd2, Pdcd6, Pfkfb1, Phb2, Phpt1, Plaat3, Plac8, Plbd1, Plpbp, Plpp3, Pnrc2, Pold4, Polg2, Polr2g, Prdx1, Prodh2, Psma2, Psma4, Psma5, Psma6, Psmb10, Psmb3,
Psmb4, Psmb9, Psmc4, Psme1, Psme2, Pts, Pxmp2, Pyroxd2, Rab11a, Ran, Rbbp7, Rbm39, Rbp1, Rcl1, Rdh16, Retreg1, RGD1564906, Rida, Rnase4, Rnaset2, Rnf7, Rnls, Rpl10, Rpl10a, Rpl12,
Rpl23, Rpl32, Rpl35a, Rpl39, Rps10, Rps11, Rps15, Rps17, Rps19, Rps20, Rps3a, Rps5, Rps6, Rps7-ps20, Rps8, Rsl1d1, RT1-Da, RT1-DMb, S100a13, Scp2, Sdhb, Sdhd, Sds, Sec11a, Sec23b,
Selenow, Sephs2, Serp1, Serpina7, Slc37a4, Slc40a1, Slc4a4, Slco2b1, Smim14, Smim26, Smim7, Snrnp27, Snx2, Sod2, Spop, Stat3, Stmn1, Tars1, Tbca, Timm10, Timm17a, Tmem126a, Tmem14c, Tmem256, Tmt1a,
Tnfrsf9, Tpsb2, Tram1, Trap1, Txn1, Txnip, Tyrobp, Ube2b, Ugdh, UGT1A6, Upb1, Uqcrh, Use1, Vdac2, Vdac3, Vps29, Vrk3, Washc3, Wbp1l, Wtap, Ybx1

Down-regulated or lower (304):
Abcb11, Abcc6, Acads, Acp2, Acsl1, Acss2, Adh1c, Adora3, Adprs, Ahcy, Aif1, Akr1d1, Alad, Alb, Amacr, Anapc2, Anapc5, Ap2m1, Apcs, Apoa1, Apoa5, Apoe, Araf, Arf5, Arhgef19,
Asgr1, Asic3, Aspg, Atp13a1, Atp5f1d, Atp6ap2, Baat, Bsg, Btf3, Btg2, C13h1orf115, C3, C4bpa, Canx, Capn15, Carhsp1, Cavin3, Cbs, Ccdc47, Ccng1, Cd302, Cdc50a, Ces1c, Cfi, Chst10,
Chtopl1, Clec4f, Clu, Coa5, Comt, Cp, Csad, Csrp1, Ctdsp1, Ctsc, Cxxc5, Cyp1a2, Cyp2a2, Cyp2c11, Cyp3a18, Cyp4f6, Cyp51, Dapk1, Dcxr, Dgat2, Diaph1, Dmgdh, Dnpep, Dohh, Dpagt1,
Dstn, Dus1l, Dusp3, Ebp, Eef2, Ei24, Eif4g2, Eif5, Emc10, Erp29, F10, Faap24, Fabp1, Fads1, Fads2, Fasn, Fbxw5, Fcgrt, Fdft1, Fetub, Fmo1, Ftcd, Furin, G0s2, G6pc1,
Gamt, Gbe1, Gc, Gck, Gckr, Ghdc, Gjb1, Glod5, Glul, Gnmt, Grhpr, Gsta2, Gstm1, Hal, Hmga2, Hmgn1, Hnrnpm, Hp, Hrg, Hsd17b6, HSD3B, Hspa5, Hspb8, Ibsp, Idi1,
Ikzf5, Immt, Inhbe, Inmt, Insig2, Isca2, Itih3, Itpa, Katnbl1, Kcna2, Kcnt1, Kdelr2, Khk, Kmt2b, Kynu, Lage3, Lamtor2, Lcat, Ldha, Ldhal1, Lhpp, LOC366772, LOC685548, Ltbp4, Lypla2,
Macrod1, Map2k5, Marchf6, Mat1a, Mbd3, Mbl1, Med1, Mgat1, Mgat3, Mgat4b, Mpnd, Mpst, Mrfap1, Mrps12, Mrps23, Mrps5, Msmo1, Msrb1, Mst1, Mtarc1, Mtarc2, Mvd, Mvk, Mxd4, Myh9,
Ncln, Ndufs7, Nfib, Nit1, Nlgn2, Nme3, Nomo1, Nptxr, Nsdhl, Nt5e, Oas1k, Osbpl9, Osgin1, P4hb, Pabir1, Pacc1, Pah, Pck1, Pdia3, Pdia4, Pecr, Pemt, Pgk1, Pgrmc2, Phlda3,
Pitpnb, Pkdcc, Pklr, Plbd2, Plekhf1, Plg, Pmvk, Pnrc1, Pon1, Popdc2, Ppa1, Ppp1r3c, Prdx4, Proc, Prph, Psmd3, Psmd4, Psmg1, Pttg1ip, Pxmp4, Rad23b, Rai14, Rarres2, Rbm8a, Rcbtb2,
Retsat, RGD1309362, RGD1563521, RGD1565157, Rnf10, Rpl6, Rpsa, S100a16, Sar1b, Sars1, Sc5d, Sccpdh, Sdf2l1, Sdf4, Secisbp2l, Selenop, Serpina10, Serpina11, Serpina3c, Serpina3m, Serpina3n, Serpind1, Serping1, Sert1, Shmt2,
Sigmar1, Slc10a1, Slc22a1, Slc22a18, Slc22a7, Slc25a25, Slc39a4, Slc6a13, Smad5, Smpd1, Sod1, Spon2, Spp2, Srd5a1, Stac3, Stard10, Stt3b, SULT1C1, Sult1e1, Sult2a1, Sumo3, Swi5, Tacr1, Tagln2, Tgm2,
Tgoln2, Thap3, Tln2, Tmbim6, Tmed7, Tmed9, Tmem150a, Tmem176a, Tmem205, Tmem53, Tmem97, Tollip, Tprg1l, Tsc22d1, Tsen34, Tsku, Tubb4b, Ubl3, Ugt2b15, Urah, Vegfa, Vkorc1, Vps51, Vtn, Wbp2,
Xpo7, Xylb, Zfhx4, Zfp36l1
